Gene list: Mouse hippocampus 2 months vs 15 months GSE5078 aging:398
Species: Mus musculus
Database: Enrichr library Aging Perturbations from GEO
Study: GSE5078
Set type: genes differentially expressed between older and younger samples
Resource: http://www.ncbi.nlm.nih.gov/geo/

Up-regulated or higher (293):
Ptges3, Ndfip1, GM19491, Srsf5, C1qc, Cox6a1, Ptp4a2, U2af1, Cops9, Septin7, Ociad1, Eno2, Tspan7, Plk2, Pisd, C1qa, Slc2a1, Arl1, Atp5if1, Cplx2, Gnas, Rps18-ps6, Nipsnap2, Ewsr1, Epop,
GM20341, Myl12b, Rpl5, Tra2b, Spock1, Anapc5, Mgp, Klf9, Csde1, Clic4, Ly86, Ptp4a1, Mxd4, Ahnak, Dbnl, Ly6h, Ubc, Trappc3, Hsd17b11, Maged1, Adcy9, Scn1b, Selenot, Dyrk1a, Gm15772,
Thy1, Olfm1, Anxa11, Npm1, Chd4, Scx, Sec16a, Ahi1, Rps3a1, Scd1, Taf9-ps, Eid1, Rbbp7, Arpc3, Hsbp1, Rbbp4, Sqstm1, Hprt1, Stxbp1, Ctss, Ctla2a, Eif5, Srsf2, Pfdn2, Ftl1-ps2,
Atp6v1d, Mbnl1, Gas5, Spsb1, Ppp3ca, Rps27rt, Astn1, Hspa5, Htra1, Rhou, Sdhaf1, Adipor2, Jph3, Swi5, Pafah1b1, Ncdn, Napa, Mycbp2, Zbtb16, C1qb, Tmed9, Igf2, Uba2, Cox5b, Myl12a,
Strap, Rpl18, Rpn2, Ddx17, Rab5c, B2m, Bnip3, Lrrc8a, B4galt1, Eif4a2, Fyttd1, Ephx1, S100a6, Gm6570, Ndrg4, Ndrg1, Igf1r, Tpgs2, Inpp5k, Trappc10, Apod, Id2, Pabpn1, Sod1, Sgk1,
Gng5, Tef, Sdc4, Morf4l1, Mylk, Tuba1c, Gpi1, Zmiz2, Serinc3, Chchd3, Snhg11, Arfgap2, Fkbp5, Erdr1x, Rnf167, Rtn4, Degs1, Slmap, Sowaha, Itm2c, Bri3, Ly6a, Mecp2, Ndufb3, Cox7c, H2-K2,
Mt2, Gfap, Nfkbia, Psd, Ap1s1, Nbl1, Laptm4a, Ppp3r1, C4a, Atp6v1h, Ndufa5, Rps17, Sparcl1, Gpm6b, Ank, Sumo3, Ifitm3, Fdft1, Srsf11, Sptbn1, Chmp4b, Rpl22l1, Plat, Psmc6, Rps26,
Marchf7, Ank3, Naxe, Snrpb, Arhgap21, Lrrc58, Gatm, Rasgrf1, Rpl13, Mt1, Fastk, Cd47, Akr1a1, Pcnp, Rps7, Rab11b, Snrp1c-ps2, Psmd1, Cnbp, Atp5c1-ps, Dynll2, Eif4g3, Tpd52l1, Dbi, Kcnab2,
Pgk1, Rps11, Dbndd2, Rere, Ube4b, Retreg1, Ubtf, Fam76b, Adgrl1, MARC2, Ralbp1, Actr3, Arl6ip5, Actr2, Tmed7, Atp5mk, Glul, Smad1, Hspd1, S100b, Fkbp1a, Rpl7, Cmip, Ythdc1, Gja1,
Lmo4, Dock9, Otub1, Grina, Lmo7, Cadps, Dnaaf10, Rbm3, H3f3b, Rplp1, Fads1, Chgb, Ppp2r5c, Slc35b1, Rps19, Tuba1b, Hsp90ab1, Anp32a, Nucleolin, F3, Slc25a36, H2-Q7, Scn1a, Sun2, Psat1,
B4galnt1, Timp3, Rhob, Cox7a2, Mir686, Slc12a2, Ywhaz, Trnt1, Prdx5, Pgam1, Npy, Anln, Rpl3, Cox6c, Tnrc6a, Ddit4, Cirbp, Nrgn, Arglu1, Dynlt1a, Ifi27, App, Plpp3, Celf4, Itm2b,
Skp1, Gm10221, Rpl8, Sft2d1, Rnf208, Tubb4a, Dstn, Mrfap1, Oga, Psma3, Rin2, Pdcd4, Eef1a1, Pkp4, Usp2, Phpt1, H2-D1

Down-regulated or lower (307):
Gng3 Hspa8 Brk1 Dnajc5 Bok Ramp1 Atp5po Tff1 Tmsb10 Elob Cnih2 Mmp17 Smdt1 Atp1a1 Rnf145 Gabrg2 Syt11 Stub1 Cfl1 Ccndbp1 Aamp Gnb2 Unc119b Brox Pcsk1n
Rnasek Ciao1 Dync1h1 Cxxc1 Calm2 Nt5dc3 H2-T18 Supt5 Ssrp1 Acot7 St6galnac5 Ndufb2 Reep5 Arln Atp6v0e2 Vsnl1 Mllt11 Apcdd1 Rtn1 Cs Psmb6 Epn2 Ctps1 Tuba3b Smpd1
Fam98a Kalrn Morf4l2 Calb1 Zwint Mff Ap3b1 Nudt3 Pfkl Nudt4 Ptov1 Rangap1 Clk1 Ubb Rac1 Lrrc59 Arhgef25 Slc25a4 Atf4 Hdac6 Wfs1 Asns Mcrip1 Rogdi Ndn
Rnps1 Mtch2 Agap3 Schip1 Zfand5 Plekhb2 Marcksl1 Prkcg Mapk8ip1 Lamp1 Park7 Mbd3 Tubb5 Rps2 Top1 Dnm1 Pgm2 Rgs14 Rps10 Tubb3 Ccn3 Fkbp1b Cops6 Mlf2 Cadm1
Cuta Atp5mj Tnpo2 Glrx3 Dync1i1 Pcdha12 Ap2m1 Arxes2 Rap1gds1 Spop Mrps12 Rfng Ppp2r2b Cck Srsf6 Psmd3 Gtf3c1 Kcnq2 Ptgds Rnf14 Tspyl4 Aldoc Ctnnb1 Htra2 Cyfip2
Fkbp4 Sar1a Hdac5 Prkcb BC037034 Trp53inp2 Kcnk1 Rps6 Ndufa7 Aatk Arf1 Dkk3 Ybx1 Uqcrq Cplx1 Atp13a2 Mfge8 Hmgn1 Coa3 Gpr37l1 Ywhah Srsf9 Surf4 Gps1 Pfkm
Rngtt Hpca Syt5 Cct4 Arf3 Ndufc1 Tmem9b Macf1 Prkar1b Sbds Chpf Dynll1 Cog6 Icam5 Bud31 Tro Polr2m Tradd Ndufv1 Ski Ndufs5 Abcf1 Rnf112 Crym Sirt2
Necap1 Mapk8ip3 Aimp1 Cacnb3 Aimp2 Calm1 Akr7a5 Uba1 Ankrd10 Slc4a3 Pabpc1 Ngef Ctdsp2 Hey1 Wdr13 Hcfc1r1 Cx3cl1 H1f0 Ccng2 Ina Dolpp1 Arl2bp Sult4a1 Crmp1 Pex6
Ldb2 Bsg Ptprn Agrn Ergic3 Trim37 Sdhb Calb2 Atxn7l3 Csf1r-ps Rtn3 Ran Actg1 Fh1 Dpf2 Dusp6 Timm13 Ahcyl1 2900097C17RIK GM19558 Sptbn2 Ypel3 Ppa1 Llgl1 Sipa1l2
Atxn10 Igsf8 Gtf2i Ndufa9 Gdf1 Fez1 Cachd1 Btbd3 Id3 Git1 Rnf10 Zfp94 Rtl6 Pdha1 Hsph1 Plk3 Hgs Cyb561 H2ac6 Tmem223 Uqcrc1 Cltc Hsp90aa1 Retreg2 Epn1
Nrep Dctn1 Naa60 Saraf Atp6v0b Rack1 Gtf2f2 Hsd17b4 Nsg2 Rpl37a Sec61a2 Uqcr11 B4galt2 Ntsr2 Fabp5 Npdc1 Reep1 BC094435 Slc30a3 Ldha Calm3 Sox2 Txn1 Yipf3 Tubg1
Atg2a Rpl21 Fscn1 Rpl7a Commd4 Rps16-ps2 Sec61a1 Nudt16l1 Prnp Nisch Dctn3 Ptpn9 Nomo1 Gaa Uqcrh Gtpbp2 Fam120a Rap1gap Clns1a Jagn1 Stmn3 Spock2 Atp5f1c Ctnnd2 Sez6
Basp1 Ogdh Ptpro Gap43 Atp6v0d1 Hnrnpll Dlg3
